Set: CPC006 HCC515 6H-manumycin a-9.08
Species: Homo sapiens
Database: Enrichr library LINCS L1000 Chem Pert
Set type: genes differentially expressed after treatment with a drug or compound
Resource: https://clue.io/

Up-regulated or higher (52):
AASS, ABCC3, ABHD2, ADRA1A, AKAP13, ALDOB, APBB2, APOC4, ARHGAP12, ASGR2, ATF4, AURKA, AZGP1P1, B3GALT1, BNC2, BRCA2, C2orf68, CAPZA2, CASKIN2, CAT, CD84, CD86, CD8A, CD8B, CEP97,
CLN3, CUL9, DCUN1D4, DICER1, EP300, EPS8L1, ESR1, FKBP1A, HSP90B1, HSPH1, IFNA2, IL6ST, INVS, ITSN1, KANSL1L, LARP1, LOXL1, LYRM1, MELK, OAT, PAPPA2, PDE6G, PTK2B, RNF34, SLC35F6,
TMEM258, ZNF586

Down-regulated or lower (49):
ZNF79, CHD7, ARHGAP33, ATP2B1, MTCL1, CDC14A, EIF5A, NR4A2, H2BC8, ZZEF1, NRF1, TANC2, TALDO1, ENTREP3, ATXN2L, BTF3P11, LDB3, CACNB1, BEX4, HEG1, PIGF, ZNF862, ZPBP, ZNF821, PPFIBP2,
RRN3, ZYX, HBB, PPIA, GNAT1, ZSCAN12, CCKBR, PTMA, DKFZP434A062, ZSCAN16, TP53BP1, ZNHIT6, DDR2, BMP3, ADD3, NALF2, EYA2, HTR3A, PDE4DIP, CYP2C9, ZNF783, TDRD3, IL22RA1, ZNHIT2
